Organism: Homo sapiens
Source: Enrichr library LINCS L1000 Chem Pert
Set type: genes differentially expressed after treatment with a drug or compound
Resource: https://clue.io/

Up-regulated or higher (96):
ABCA5, ABCA6, AKAP13, APC2, APOOL, ATP6V0A2, BEX4, BRD3OS, C2CD2L, CCNC, CDH3, CEP76, CFAP68, CHML, CHRNA3, CMAS, COPZ1, CPD, CTSL, DECR2, DTNA, EDA2R, ETS1, FASTKD5, GPR137,
HACL2, HAVCR1, HMGA2, HMOX1, HUNK, HUS1, HUWE1, IDUA, IGHM, IGKC, IL16, IL22RA1, IL5RA, ITGB5, ITGBL1, KERA, KRT19P2, LAPTM5, MAP2K2, MEIS3P1, MLEC, MT1G, MYCBP2, NBR1, NCR3,
NFIB, NPEPL1, NPHP4, NPHS1, NPHS2, NR3C1, NRXN2, NUDT21, OGFRL1, OR10J1, PHKA1, PIP4K2A, PKLR, PLCE1, PPIL2, PPP1R14B, PRPF4, PRX, PSMB1, QKI, RBKS, REEP4, RPA1, RPL18, RREB1,
SERPINB13, SIKE1, SLC29A1, SLC38A7, SOX11, TAOK1, TBC1D1, TBX2, TDRD3, TM4SF1, TNFRSF25, TOR1AIP1, TRAK2, UBR7, USP15, WFS1, WNT7A, WSB2, ZKSCAN5, ZNF331, ZNF362

Down-regulated or lower (67):
- BAX (BCL2 associated X, apoptosis regulator)
- FAM20B (FAM20B glycosaminoglycan xylosylkinase)
- ARF4 (ARF GTPase 4)
- PPIG (peptidylprolyl isomerase G)
- CLOCK (clock circadian regulator)
- BEND5 (BEN domain containing 5)
- EIF1AX (eukaryotic translation initiation factor 1A X-linked)
- CALM1 (calmodulin 1)
- AGRN (agrin)
- ITGB3 (integrin subunit beta 3)
- COL16A1 (collagen type XVI alpha 1 chain)
- MTCL1 (microtubule crosslinking factor 1)
- BCR (BCR activator of RhoGEF and GTPase)
- FMO2 (flavin containing dimethylaniline monoxygenase 2)
- CLDN7 (claudin 7)
- BID (BH3 interacting domain death agonist)
- NTRK2 (neurotrophic receptor tyrosine kinase 2)
- AQP1 (aquaporin 1 (Colton blood group))
- NPBWR2 (neuropeptides B and W receptor 2)
- ADGRE5 (adhesion G protein-coupled receptor E5)
- ZSCAN12 (zinc finger and SCAN domain containing 12)
- CEBPE (CCAAT enhancer binding protein epsilon)
- RARB (retinoic acid receptor beta)
- ADCY2 (adenylate cyclase 2)
- CHEK1 (checkpoint kinase 1)
- TMEM109 (transmembrane protein 109)
- CREBBP (CREB binding lysine acetyltransferase)
- DEPDC5 (DEP domain containing 5, GATOR1 subcomplex subunit)
- TGFBR2 (transforming growth factor beta receptor 2)
- AP3S2 (adaptor related protein complex 3 subunit sigma 2)
- BCAT1 (branched chain amino acid transaminase 1)
- ST3GAL6 (ST3 beta-galactoside alpha-2,3-sialyltransferase 6)
- CPS1 (carbamoyl-phosphate synthase 1)
- PMPCA (peptidase, mitochondrial processing subunit alpha)
- GYG2 (glycogenin 2)
- NUP188 (nucleoporin 188)
- TSEN2 (tRNA splicing endonuclease subunit 2)
- BCLAF1 (BCL2 associated transcription factor 1)
- DHRS2 (dehydrogenase/reductase 2)
- CREB1 (cAMP responsive element binding protein 1)
- NFE2L2 (NFE2 like bZIP transcription factor 2)
- FTSJ1 (FtsJ RNA 2'-O-methyltransferase 1)
- ABCC3 (ATP binding cassette subfamily C member 3)
- FCAR (Fc alpha receptor)
- EPS8 (EGFR pathway substrate 8, signaling adaptor)
- COL5A3 (collagen type V alpha 3 chain)
- NR2F6 (nuclear receptor subfamily 2 group F member 6)
- HCG4 (HLA complex group 4)
- ZNF821 (zinc finger protein 821)
- FAM222B (family with sequence similarity 222 member B)
- CPS1-IT1 (CPS1 intronic transcript 1)
- ZNF862 (zinc finger protein 862)
- FAS (Fas cell surface death receptor)
- CDK16 (cyclin dependent kinase 16)
- PMP22 (peripheral myelin protein 22)
- BRD7 (bromodomain containing 7)
- PNLIPRP2 (pancreatic lipase related protein 2 (gene/pseudogene))
- CCDC86 (coiled-coil domain containing 86)
- HLA-DPA1 (major histocompatibility complex, class II, DP alpha 1)
- GSTM2 (glutathione S-transferase mu 2)
- ZNF274 (zinc finger protein 274)
- EHD1 (EH domain containing 1)
- COL10A1 (collagen type X alpha 1 chain)
- CRYBB2P1 (crystallin beta B2 pseudogene 1)
- GOLGB1 (golgin B1)
- COCH (cochlin)
- CIB2 (calcium and integrin binding family member 2)

Gene list: CPC013 NPC 24H-BRD-K35638681-10.0
